Gene set: Zidovudine-1540 mg/kg in Corn Oil-Rat-Liver-0.25d
Species: Rattus norvegicus
Database: Enrichr library DrugMatrix
Set type: genes differentially expressed in rat or human cells and tissues after a compound
Resource: https://ntp.niehs.nih.gov/drugmatrix/

Up-regulated or higher (280):
Immt, Anpep, Jtb, Ldha, Pdia5, Glod5, Tmed2, Stac3, Kank1, Atp6ap2, Kdelr1, Timm10, Gls2, Dpys, Hexa, Pccb, Txndc15, Mfsd2a, Rfc1, Chac1, Thap3, Atp5mc3, Tmem205, G0s2, Rpsa,
Ehhadh, Etfb, Pxmp4, Atp5mc2, Baat, Uba2, Dcxr, Mrps33, Ppp1r3c, Pdcd6ip, Nit2, Cela1, Bmal1, Ybx1, Agpat2, Xylb, C1qa, Pdia3, G6pc1, Sult1e1, Cmpk1, Phlda3, Pgrmc2, Oaf, Uqcrh,
Sik1, Psmb7, Hsd17b12, Sod2, Pcbp1, Rpl10, Adtrp, Msrb1, Amacr, Cxxc5, Rbm39, Serpina11, Hrg, Crot, Fth1, Gpat4, Fbxw5, Nfe2l2, Zfp36l1, Pon2, Macroh2a1, Serping1, Trappc13, C10h5orf15, Os9,
Nr1i2, Pdia4, Aox1, Selenop, Sod1, Rnf130, Plbd2, Ubr5, Slc38a2, Serpina10, Rbp1, Ldhal1, Ppcs, Alcam, Son, Osgin1, Acox1, Ugt2b15, Ahcy, Acsl1, Rpl29, Rps17, Rpl10a, Maob, Eif5,
Ppfibp1, Ccl6, Fetub, Slc25a25, Zfp638, Stard10, Asgr1, Btg2, Cept1, Apoa2, As3mt, Smad5, Tgoln2, Cpt2, Ankrd13c, Rpl23, Cldnd1, Rack1, Selenof, Cbs, Rbm8a, Ftcd, Dstn, Acp2, C4bpb,
Hao2, Pfdn5, Cxcl12, Tor3a, Aldh3a2, Hmgcs1, Apoe, Cyp3a18, Fcna, Mpc1, Jun, Tmem14c, Sqor, F5, Nek7, Hadh, Pnrc1, Vegfa, Rbbp7, Cxcl9, Map2k5, Kctd6, Insig2, Fgf9, Urod,
C1qc, Copa, Mbl1, Nlgn2, Slc39a8, Psma5, Retsat, Pex5, Tm9sf2, Sult1a1, Cyp2c11, Lipc, P4hb, Tram1, Sult2a1, Icam1, Irak1, Ppp1cb, Ltap1, Eef2, Fyttd1, Pah, Tbce, Tyrobp, Arap1,
Serp1, Clta, Eci3, C17h6orf62-ps1, Pts, Cox7b, Vkorc1, Aspg, Cfi, Gamt, C3, Zc3h15-ps3, Rnase4, Marchf6, Pon1, Rps19, Dusp3, Csrp1, Tm4sf4, Uso1, Id2, LOC120101643, Tfam, Isca2, Rps7-ps20,
Notch2, Sephs2, Srsf5, Smim14, Mrpl18, Rreb1, Hsd17b10, Azgp1, Pnp, Tmed9, Acaa2, Apoa5, Bcap31, Ndfip1, Timm13, Hspe1, Churc1, Babam2, Rida, Col18a1, Cdk9, Fos, Sypl1, Hmgb1, Tmem223,
Rps8, Cyp2a2, Tmem150a, Hectd1, C13h1orf115, Chchd3, HSD3B, Cdc50a, Inhbe, Tmem256, Rps15, Cd74, Rpl32, Serpina3m, Kdelr2, Swi5, Slc34a2, Tmed7, Psme4, Sert1, Stt3b, Chpt1, Serpina3c, Slc16a1, Spp2,
Nme2, Gstm1, Gnpnat1, Tpt1, Dpyd, Sdhd, Rpl12, Hspa5, Tat, Mif, Ube2b, Akr1c14, Acads, Slc19a2, Ibsp, Acadm, Dgat2, Ttn, Rcl1, Hsd17b6, Hacl1, Atp5mf, Cyp4f6, Cox5a, Cyp3a23-3a1,
Gabarap, Pigr, Creld2, Enpep, Ctsc

Down-regulated or lower (320):
Fabp7, Ywhag, Psmb3, Bsg, Mrps9, Sec11c, Adra2b, Depp1, Klf9, Mat1a, Laptm4b, Peli1, Larp7, Mgat3, Kcna2, Rnf5, S100b, UGT1A6, Atp5f1c, Ttc13, Acox2, Cox19, Abcb11, Psma6, Ppp4r3a,
Alas1, A2m, Lhfpl3, Rpl6, Mrps35, Lamtor1, Pkdcc, Bckdhb, Slc10a1, Apcs, Eef1b2, Nudt21, Mrpl16, Gdf15, Hmgn1, Fkbp11, Fh, Slc40a1, Aifm1, Upb1, Pklr, Psma1, Tmbim6, Cops9, Rarres2,
Fabp1, Olig1, Plg, Ghdc, Gadd45a, Cp, LOC679725, F10, Tnf, Cyp1a2, Abcc2, Dio1, Alad, Adh4, Tsku, Mrps5, Abhd14b, Slc2a2, Snw1, Enpp2, Nudt16l1, Vps29, Yipf5, Plau, Fzd5,
Banf1, Atp5po, Ebpl, Zfp354a, Rpl39, Vdac3, Acsl4, Iah1, Lrp1, Ces1c, Sc5d, Wfdc2, Cyp2e1, Mrpl43, Tmem176a, Gdi2, Mrps7, Dram2, Cdc42, Mrpl17, Ephx1, Sar1b, RGD1565157, Prpsap2, Fmo1,
Sult1b1, Gne, Atp5f1d, Lurap1l, Taldo1, Cyp2c22, Psmc1, Nme3, Serpind1, Cd302, Tacr1, Cstb, Pck1, Gck, Hspb3, Cox14, Glyatl2, Grhpr, Masp2, Psmb2, Il6r, Ddc, SULT1C1, Apoc1, Zfand6,
Adi1, Pemt, Pgap6, Popdc2, Cyp7a1, Tcea3, Clpx, Fundc1, Cib1, G3bp2, Comt, Ccs, Capn15, Cldn3, Rdh5, Mrps24, Tspan31, Tubb4b, Psmd6, Nptxr, Prdx4, Rpl18, Tpsb2, Orm1, Apoa1,
Afg3l2, Itih4, Hmga2, Pbld1, C1qbp, Cideb, Scp2, Mrpl42, Anapc5, Rps6, Ugp2, Mgmt, Gars1, Plekhf1, Pmvk, Farsb, Hhex, Rnf10, Erp29, Sparc, Agxt2, Trappc1, Nr0b2, Ethe1, Nedd4,
Avpr1a, Eif3g, Mtarc1, Hnrnpk, Alb, Gstt3, Nrep, Gjb1, Idi1, Gnmt, Klf15, Fads1, Rps10, Ndufs7, C18h18orf32, Mrpl15, Rps11, Copz1, Dynll1, Psma4, Sec22b, Stbd1, Ppp1ca, Tcp1, Acta2,
Tst, Haao, Asic3, Pgrmc1, Echs1, Acly, Acadvl, Nsdhl, Rpl21, Lias, Psma2, Acaa1b, Dhrs1, Cavin3, Puf60, Hal, Ndufa5, Naxe, Amfr, Pabir1, Ssr2, Katnbl1, Timm23, Nedd8, Dusp7,
Pfkfb1, Nipsnap1, Arl8b, Ube2z, Mrps12, Akr1d1, Mrpl9, Uxt, Akr1a1, Perp, Gsta2, Herpud1, Vps51, Smim7, Grpel1, Mtch2, Pgcka1, Mrfap1, Rdh11, Adh1c, Pecr, Lhpp, Ugdh, Prodh2, Aldh6a1,
Vdac2, Me1, Sdc2, Pkig, Mmp2, S100a16, Ca3, Agl, Fgb, Rnf128, Fam98a, Cdo1, Polr2i, Cyp51, Tmem126a, Ptgr1, Cyp2c6, Rps20, Phb2, Mvk, Hspa8, Trap1, Hsd17b2, Urah, Gemin6,
Pth2r, Acp3, Hprt1, Rai14, Kynu, Clu, Rrp7a, Hpn, Proc, Nit1, C9h2orf69, Atp6v1c1, Cpn1, Cbr4, Pxmp2, Dusp2, Sars1, Mgst1, Hp, Atp5pb, Anapc11, Gsta3, Fmo5, Ndufb11, Fbxo9,
Slc25a30, Cib2, Plpp3, Ubqln1, Cyb5a, Gc, Adipor2, Gbe1, Ang, Txnip, Itih3, Rraga, Scn4a, Pebp1, Vtn, Ubl4a, Fads2, Sub1, Lrpprc, Cmbl
